Organism: Homo sapiens
Source: Enrichr library LINCS L1000 Chem Pert
Set type: genes differentially expressed after treatment with a drug or compound
Resource: https://clue.io/

Up-regulated or higher (46):
- BCL6 (BCL6 transcription repressor)
- AAGAB (alpha and gamma adaptin binding protein)
- API5 (apoptosis inhibitor 5)
- NRG1 (neuregulin 1)
- AKIRIN2-AS1
- CDK10 (cyclin dependent kinase 10)
- CCDC81 (coiled-coil domain containing 81)
- NCR3 (natural cytotoxicity triggering receptor 3)
- MTMR7 (myotubularin related protein 7)
- DPM3 (dolichyl-phosphate mannosyltransferase subunit 3, regulatory)
- ASPN (asporin)
- HEG1 (heart development protein with EGF like domains 1)
- C1orf54 (chromosome 1 open reading frame 54)
- IGFALS (insulin like growth factor binding protein acid labile subunit)
- KIF17 (kinesin family member 17)
- CC2D1A (coiled-coil and C2 domain containing 1A)
- EHMT1 (euchromatic histone lysine methyltransferase 1)
- MEIS3P1 (Meis homeobox 3 pseudogene 1)
- TFPI (tissue factor pathway inhibitor)
- APEH (acylaminoacyl-peptide hydrolase)
- SPAG4 (sperm associated antigen 4)
- COL4A3 (collagen type IV alpha 3 chain)
- IGF2R (insulin like growth factor 2 receptor)
- ARID4B (AT-rich interaction domain 4B)
- TCP11L1 (t-complex 11 like 1)
- OLFML2B (olfactomedin like 2B)
- CACYBP (calcyclin binding protein)
- PLGRKT (plasminogen receptor with a C-terminal lysine)
- NBR1 (NBR1 autophagy cargo receptor)
- RRN3 (RNA polymerase I transcription factor RRN3)
- MAP2K2 (mitogen-activated protein kinase kinase 2)
- ECEL1 (endothelin converting enzyme like 1)
- PTMA (prothymosin alpha)
- CASP6 (caspase 6)
- COPZ1 (coat protein complex I subunit zeta 1)
- EDEM2 (ER degradation enhancing alpha-mannosidase like protein 2)
- DOCK9 (dedicator of cytokinesis 9)
- COPS8 (COP9 signalosome subunit 8)
- FTSJ1 (FtsJ RNA 2'-O-methyltransferase 1)
- CCHCR1 (coiled-coil alpha-helical rod protein 1)
- TRPM3 (transient receptor potential cation channel subfamily M member 3)
- PHKG2 (phosphorylase kinase catalytic subunit gamma 2)
- LHFPL6 (LHFPL tetraspan subfamily member 6)
- PPP1R17 (protein phosphatase 1 regulatory subunit 17)
- PTPN12 (protein tyrosine phosphatase non-receptor type 12)
- ARTN (artemin)

Down-regulated or lower (49):
NQO1 CD86 DPT GALR2 CDC14B SH3BP5 ASMT GNL3L MBNL1 STK25 ATF4 AKAP9 BGN EPS8L2 CCDC186 PAPPA2 CAPRIN2 FYN ENPP1 DNASE1L1 GAS2 IFNA2 SKP1 ZNF79 ABHD4
DTNB IFT74 DNAJA2 GNAS SZRD1 AGRN GUCY1B1 EBAG9 BRAP DOCK6 FASTKD5 CTRB2 AHNAK GUCY1B2 CORO1A CALCRL HOXA11 ANKRA2 CEP135 CHKA CD8A CNPPD1 ARID1A EIF2S2

Gene set: CPC014 HCC515 6H-s1483-10.0
